Silenced gene: CDK11A
Species: Homo sapiens
Database: CM4AI KOLF21J CRISPRi Gene Perturbation Atlas, Harmonizome

Up-regulated genes (216):
ABCB1 ABHD1 ACP4 AKAP14 ANKRD53 ANKRD62 ANXA1 ANXA10 APOB ATP13A4 ATXN7L1 BEX4 BIN2 BSX C11orf16 C16orf54 C8orf58 CA6 CACNG1 CAPN6 CARMIL3 CATSPER3 CCDC62 CCDC87 CD34
CD79A CD8B CDC16 CDH19 CDHR5 CDKN2A CDKN2D CEACAM5 CELF1 CFAP157 CIZ1 CKAP5 CLEC5A CLNK COX8C CREBRF CSF1R CTCFL CTRC CX3CL1 CYP27B1 CYP2C19 CYP4F22 DHH DHX9
DLX4 DNAH10 DNAJB13 DYNLT4 EARS2 EBLN1 EIF2D EIF3CL EXOC3L4 FAM170A FAM180A FAM186B FETUB FGF23 FGF4 FOXA2 FREY1 GABRA6 GCM1 GLOD5 GNG14 GOLGA6L4 GOLGA8N GPR26 GPR50
GPR52 GRAP GZMA H2BC3 H3C14 HAL HKDC1 HLF HRCT1 IDO2 IL1R1 ITPKA KCNA1 KCNJ2 KCNJ9 KIAA0408 KMT2D LEP LGI1 LMNTD1 LONRF3 LRRC32 MAEL MBOAT7 MFAP4
MIP MMP12 MOBP MOGS MOXD1 MRPL21 MS4A6E MSMP MTCL1 MUC17 MYCBP2 MYH1 MYL3 MYO1G NANOS2 NANOS3 NAT2 NEUROD2 NME1 NNMT NT5DC4 NUTM2A OR2AT4 OR51I2 OR9H1
OTOS PA2G4 PABPC1L PADI3 PCDHGB4 PCP2 PDE3B PDF PENK PGBDF PIGZ PITX3 PLPP1 PLVAP PNMA5 PRH2 PRODH PRR29 PRRC2B PTK7 PUM3 R3HDM1 RAB44 RGS18 RHEX
RPL3L RTF2 RTL5 S100A5 S100Z SAMD5 SCN2B SCNN1B SEPTIN12 SERPINI2 SERTM1 SHANK1 SHCBP1L SIGLEC7 SIX6 SLC25A34 SLC28A3 SLC35G6 SLC40A1 SLC4A11 SLC6A13 SMIM41 SOWAHB SPACA3 SPAG6
SPDYE18 SPEM1 SPMIP10 SPMIP9 SPPL3 SSX3 ST6GALNAC1 STYXL2 SULT1B1 SUN3 SYNE3 TAS1R1 TAS2R19 TAS2R3 TEX101 THEM6 TLR6 TLX2 TM4SF18 TMEM95 TNIP3 TPPP TRIML1 TRPV5 TTC24
TTC36 TUBB1 TXLNB UCHL3 UGGT1 VSTM1 WDR64 WWOX ZIC4 ZIM3 ZNF10 ZNF441 ZNF556 ZNF703 ZNF705G ZSCAN4
